Organism: Homo sapiens
Source: Enrichr library LINCS L1000 Chem Pert
Set type: genes differentially expressed after treatment with a drug or compound
Resource: https://clue.io/

Up-regulated or higher (51):
ADRA1A, BSPRY, DOCK6, NREP, ARHGAP28, PMM2, COX7C, SMARCD2, FN1, CAT, ARMH3, GPR22, CHMP6, H2BC12, TAF7L, EPAS1, HEMK1, ANKRA2, BAP1, CD4, EPS15, KHDRBS3, HIC2, LIMCH1, DVL1,
CROCCP3, HSPH1, HCG4B, LYRM1, KIF13A, TGM3, MELK, UBQLN2, TIMP2, PTK2B, IGHM, DCUN1D4, DIPK2B, CPA2, KAT7, BMP15, DR1, EML3, DICER1, PHGDH, AURKA, HSP90B1, ZNF586, VPS26C, GAPDH,
HDAC6

Down-regulated or lower (41):
ARID5B HUS1 IER3IP1 H2BC8 OTUB1 GNPDA1 MAPKBP1 CTTN ZNF83 HLA-DMA ACO2 LINC01565 CD320 ARAP2 ATP6V0E1 GNA11 CAPN10 OXA1L GUF1 ZNF821 GM2A GABBR2 CDC14A CD14 GABBR1
PTPN21 ZNHIT2 GRM5 ZNF862 ALPK1 B9D2 USP14 NUP133 HNF4A ADM CASKIN2 ENPP4 CELF2 STAT5B DNAJC6 ZNF783

Set: CPC012 PHH 24H-BRD-K56653679-10.0
